Organism: Homo sapiens
Source: Enrichr library LINCS L1000 Chem Pert
Set type: genes differentially expressed after treatment with a drug or compound
Resource: https://clue.io/

Up-regulated or higher (123):
AAK1, ABCA5, ABCD3, ACOX1, AKR1C2, ALAD, ALAS1, ALOX5AP, AP3S2, APBA1, APBB2, APOE, ARHGAP28, ARL4C, ATF4, ATP6V0A2, ATXN10, ATXN2L, AVEN, BAP1, BAX, BBIP1, BHMT2, BIN3, BIRC5,
BMP3, BNIP3, C3orf36, CA12, CACNA1D, CALCRL, CAPN9, CASQ2, CCHCR1, CCKBR, CCNA1, CCNA2, CCND2, CDKN2A, CEP72, CLEC16A, CNOT3, CNOT8, COL1A1, CORO1A, CPNE6, CREG1, CRH, CRISP1, CUL4B,
DDB2, DENND2D, DGCR8, DHRS12, DNAH3, DNASE1L3, DNMT3L, DNTTIP2, DPT, DR1, EDRF1, EIF4B, ELK1, EPOR, ETV2, FAM53B, FBN1, FBXO24, FOSL2, FRS2, GABBR2, GHR, GLO1, GOLGA1, GRK6,
H2AX, HBS1L, HERC6, IFT74, IGHM, ITGB4, ITSN1, KCNK10, KIF18B, KIR3DL1, KLHL20, KLRC3, KSR1, MAP3K4, MCOLN1, MLLT11, MTERF3, NAXD, NFIB, NIBAN1, NOL3, NOTCH1, NPAS2, NPY, NR0B1,
NRF1, NUDCD3, P2RY2, P4HTM, PAGR1, PLK1, PRDM16, PTPRCAP, RASA1, RASGRF1, RETREG2, SDHAF3, SDHB, SMYD3, STX1A, TAOK2, TEDC2, TIAM1, TMED10, VCAM1, WIPI1, XK, ZNF586

Down-regulated or lower (90):
- AASS (aminoadipate-semialdehyde synthase)
- ACSBG1 (acyl-CoA synthetase bubblegum family member 1)
- ACTN2 (actinin alpha 2)
- ACTR5 (actin related protein 5)
- ADCY9 (adenylate cyclase 9)
- ADM (adrenomedullin)
- AGER (advanced glycosylation end-product specific receptor)
- AHNAK (AHNAK nucleoprotein)
- AIMP2 (aminoacyl tRNA synthetase complex interacting multifunctional protein 2)
- AKTIP (AKT interacting protein)
- ALX3 (ALX homeobox 3)
- ANKRD12 (ankyrin repeat domain 12)
- APOB (apolipoprotein B)
- ARHGAP25 (Rho GTPase activating protein 25)
- ARID5B (AT-rich interaction domain 5B)
- ASGR1 (asialoglycoprotein receptor 1)
- ATP2C1 (ATPase secretory pathway Ca2+ transporting 1)
- ATP6V1C1 (ATPase H+ transporting V1 subunit C1)
- ATRAID (all-trans retinoic acid induced differentiation factor)
- B3GALT1 (beta-1,3-galactosyltransferase 1)
- BAHCC1 (BAH domain and coiled-coil containing 1)
- BBIP1 (BBSome interacting protein 1)
- BHLHE40 (basic helix-loop-helix family member e40)
- BMP4 (bone morphogenetic protein 4)
- BMP5 (bone morphogenetic protein 5)
- BNC2 (basonuclin zinc finger protein 2)
- BPHL (biphenyl hydrolase like)
- C11ORF48
- CACNA1I (calcium voltage-gated channel subunit alpha1 I)
- CALY (calcyon neuron specific vesicular protein)
- CAPZA2 (capping actin protein of muscle Z-line subunit alpha 2)
- CD81 (CD81 molecule)
- CDHR1 (cadherin related family member 1)
- CDK5RAP3 (CDK5 regulatory subunit associated protein 3)
- CDKN1C (cyclin dependent kinase inhibitor 1C)
- CEP76 (centrosomal protein 76)
- CFAP68 (cilia and flagella associated protein 68)
- CFLAR (CASP8 and FADD like apoptosis regulator)
- CGGBP1 (CGG triplet repeat binding protein 1)
- CHD3 (chromodomain helicase DNA binding protein 3)
- CHP2 (calcineurin like EF-hand protein 2)
- CLN3 (CLN3 lysosomal/endosomal transmembrane protein, battenin)
- CLTB (clathrin light chain B)
- CPD (carboxypeptidase D)
- CUL4B (cullin 4B)
- DAXX (death domain associated protein)
- DDX28 (DEAD-box helicase 28)
- DMAC2L (distal membrane arm assembly component 2 like)
- DNAH17 (dynein axonemal heavy chain 17)
- DNAJC4 (DnaJ heat shock protein family (Hsp40) member C4)
- EIF4A1 (eukaryotic translation initiation factor 4A1)
- ELF5 (E74 like ETS transcription factor 5)
- EP300 (EP300 lysine acetyltransferase)
- ERAP1 (endoplasmic reticulum aminopeptidase 1)
- ERGIC3 (ERGIC and golgi 3)
- ERLIN1 (ER lipid raft associated 1)
- FAM120A (family with sequence similarity 120 member A)
- FDFT1 (farnesyl-diphosphate farnesyltransferase 1)
- GABRR2 (gamma-aminobutyric acid type A receptor subunit rho2)
- GHITM (growth hormone inducible transmembrane protein)
- GNPDA1 (glucosamine-6-phosphate deaminase 1)
- GYS1 (glycogen synthase 1)
- HFE (homeostatic iron regulator)
- HILPDA (hypoxia inducible lipid droplet associated)
- HOXA11 (homeobox A11)
- KCND3 (potassium voltage-gated channel subfamily D member 3)
- LINC01565 (long independently transcribed non-coding RNA 1565)
- LOC100170939
- METTL4 (methyltransferase 4, N6-adenosine)
- MTCL1 (microtubule crosslinking factor 1)
- MYO1F (myosin IF)
- NOC2L (NOC2 like nucleolar associated transcriptional repressor)
- NOP56 (NOP56 ribonucleoprotein)
- NUDT21 (nudix hydrolase 21)
- NUSAP1 (nucleolar and spindle associated protein 1)
- OXA1L (OXA1L mitochondrial inner membrane insertase)
- PRR15L (proline rich 15 like)
- PWP1 (PWP1 homolog, endonuclein)
- RAC2 (Rac family small GTPase 2)
- RFX5 (regulatory factor X5)
- RPAP1 (RNA polymerase II associated protein 1)
- SH3BP5 (SH3 domain binding protein 5)
- TBC1D1 (TBC1 domain family member 1)
- TLE6 (TLE family member 6, subcortical maternal complex member)
- TMCO1 (transmembrane and coiled-coil domains 1)
- TSKU (tsukushi, small leucine rich proteoglycan)
- USP14 (ubiquitin specific peptidase 14)
- XBP1 (X-box binding protein 1)
- ZNF821 (zinc finger protein 821)
- ZNF83 (zinc finger protein 83)

Gene set: CPC016 A549 6H-vorinostat-10.0
